Organism: Homo sapiens
Source: Enrichr library LINCS L1000 Chem Pert
Set type: genes differentially expressed after treatment with a drug or compound
Resource: https://clue.io/

Up-regulated or higher (91):
- ABCD3 (ATP binding cassette subfamily D member 3)
- ACAA2 (acetyl-CoA acyltransferase 2)
- ACSBG1 (acyl-CoA synthetase bubblegum family member 1)
- ACTG1 (actin gamma 1)
- ADAP1 (ArfGAP with dual PH domains 1)
- ADCY9 (adenylate cyclase 9)
- ADH5 (alcohol dehydrogenase 5 (class III), chi polypeptide)
- ADRB3 (adrenoceptor beta 3)
- AFF1 (ALF transcription elongation factor 1)
- AGPAT2 (1-acylglycerol-3-phosphate O-acyltransferase 2)
- AP1M2 (adaptor related protein complex 1 subunit mu 2)
- ARFIP1 (ARF interacting protein 1)
- ARID5B (AT-rich interaction domain 5B)
- ATP6V0A1 (ATPase H+ transporting V0 subunit a1)
- ATXN2L (ataxin 2 like)
- AURKA (aurora kinase A)
- B9D2 (B9 domain containing 2)
- BCAP29 (B cell receptor associated protein 29)
- BCL6 (BCL6 transcription repressor)
- BEX4 (brain expressed X-linked 4)
- BTBD2 (BTB domain containing 2)
- BTF3P11 (basic transcription factor 3 pseudogene 11)
- CACNG5 (calcium voltage-gated channel auxiliary subunit gamma 5)
- CCNB2 (cyclin B2)
- CD44 (CD44 molecule (IN blood group))
- COCH (cochlin)
- CRISP3 (cysteine rich secretory protein 3)
- CRK (CRK proto-oncogene, adaptor protein)
- CTSE (cathepsin E)
- CYP51A1 (cytochrome P450 family 51 subfamily A member 1)
- CYTH1 (cytohesin 1)
- DDX23 (DEAD-box helicase 23)
- DKFZP434A062 (uncharacterized LOC26102)
- DLEC1 (DLEC1 cilia and flagella associated protein)
- DMAC2 (distal membrane arm assembly component 2)
- DMWD (DM1 locus, WD repeat containing)
- DNASE2 (deoxyribonuclease 2, lysosomal)
- DPH2 (diphthamide biosynthesis 2)
- DYRK1B (dual specificity tyrosine phosphorylation regulated kinase 1B)
- ERG (ETS transcription factor ERG)
- ERG28 (ergosterol biosynthesis 28 homolog)
- FAM184A (family with sequence similarity 184 member A)
- FAM53B (family with sequence similarity 53 member B)
- FHL1 (four and a half LIM domains 1)
- GAS1 (growth arrest specific 1)
- GLRX3 (glutaredoxin 3)
- GULP1 (GULP PTB domain containing engulfment adaptor 1)
- HCN2 (hyperpolarization activated cyclic nucleotide gated potassium and sodium channel 2)
- HLA-DRA (major histocompatibility complex, class II, DR alpha)
- HNRNPH2 (heterogeneous nuclear ribonucleoprotein H2)
- HNRNPL (heterogeneous nuclear ribonucleoprotein L)
- HS3ST3A1 (heparan sulfate-glucosamine 3-sulfotransferase 3A1)
- HUS1 (HUS1 checkpoint clamp component)
- IDS (iduronate 2-sulfatase)
- IGFBP1 (insulin like growth factor binding protein 1)
- IL16 (interleukin 16)
- IL17RC (interleukin 17 receptor C)
- IL22RA1 (interleukin 22 receptor subunit alpha 1)
- INF2 (inverted formin 2)
- INPP5B (inositol polyphosphate-5-phosphatase B)
- ITGB4 (integrin subunit beta 4)
- ITGB5 (integrin subunit beta 5)
- ITPR1 (inositol 1,4,5-trisphosphate receptor type 1)
- KIF5C (kinesin family member 5C)
- LAP3 (leucine aminopeptidase 3)
- LGI1 (leucine rich glioma inactivated 1)
- LOC100287387 (uncharacterized LOC100287387)
- NOL3 (nucleolar protein 3)
- NOX1 (NADPH oxidase 1)
- NPHP4 (nephrocystin 4)
- NPY (neuropeptide Y)
- NR4A3 (nuclear receptor subfamily 4 group A member 3)
- PLS1 (plastin 1)
- PTMA (prothymosin alpha)
- PTPN22 (protein tyrosine phosphatase non-receptor type 22)
- PTPRF (protein tyrosine phosphatase receptor type F)
- RASGRF1 (Ras protein specific guanine nucleotide releasing factor 1)
- RPL39L (ribosomal protein L39 like)
- RRN3 (RNA polymerase I transcription factor RRN3)
- SHTN1 (shootin 1)
- SLC27A3 (solute carrier family 27 member 3)
- SLC35A3 (solute carrier family 35 member A3)
- SLC5A6 (solute carrier family 5 member 6)
- SMYD3 (SET and MYND domain containing 3)
- TCF12 (transcription factor 12)
- TIPARP (TCDD inducible poly(ADP-ribose) polymerase)
- TMEM109 (transmembrane protein 109)
- TMEM231 (transmembrane protein 231)
- TRIM13 (tripartite motif containing 13)
- TRPM3 (transient receptor potential cation channel subfamily M member 3)
- ZNF451 (zinc finger protein 451)

Down-regulated or lower (63):
- ELAC2 (elaC ribonuclease Z 2)
- ALX3 (ALX homeobox 3)
- HSPA1A (heat shock protein family A (Hsp70) member 1A)
- ARHGAP35 (Rho GTPase activating protein 35)
- GDPD5 (glycerophosphodiester phosphodiesterase domain containing 5)
- ZNF79 (zinc finger protein 79)
- HLA-DRA (major histocompatibility complex, class II, DR alpha)
- EPS8 (EGFR pathway substrate 8, signaling adaptor)
- BET1 (Bet1 golgi vesicular membrane trafficking protein)
- SH3BP5 (SH3 domain binding protein 5)
- PROS1 (protein S)
- APOC1 (apolipoprotein C1)
- CARMIL1 (capping protein regulator and myosin 1 linker 1)
- GPR37 (G protein-coupled receptor 37)
- ANGPT2 (angiopoietin 2)
- ITGB2 (integrin subunit beta 2)
- AQP1 (aquaporin 1 (Colton blood group))
- BTN2A2 (butyrophilin subfamily 2 member A2)
- LMX1B (LIM homeobox transcription factor 1 beta)
- ZNHIT6 (zinc finger HIT-type containing 6)
- NUP93 (nucleoporin 93)
- FDFT1 (farnesyl-diphosphate farnesyltransferase 1)
- XBP1 (X-box binding protein 1)
- SYK (spleen associated tyrosine kinase)
- ZSCAN12 (zinc finger and SCAN domain containing 12)
- PTPRF (protein tyrosine phosphatase receptor type F)
- COL10A1 (collagen type X alpha 1 chain)
- LCOR (ligand dependent nuclear receptor corepressor)
- GAPDH (glyceraldehyde-3-phosphate dehydrogenase)
- DEPDC5 (DEP domain containing 5, GATOR1 subcomplex subunit)
- SLC30A10 (solute carrier family 30 member 10)
- EGFR (epidermal growth factor receptor)
- ABCC8 (ATP binding cassette subfamily C member 8)
- MLLT11 (MLLT11 transcription factor 7 cofactor)
- ELAVL1 (ELAV like RNA binding protein 1)
- NPR2 (natriuretic peptide receptor 2)
- RAC2 (Rac family small GTPase 2)
- CDKN2D (cyclin dependent kinase inhibitor 2D)
- DOCK6 (dedicator of cytokinesis 6)
- SPEN (spen family transcriptional repressor)
- LYRM1 (LYR motif containing 1)
- ADAP2 (ArfGAP with dual PH domains 2)
- GYG2 (glycogenin 2)
- AZI2 (5-azacytidine induced 2)
- EN1 (engrailed homeobox 1)
- C6orf62 (chromosome 6 open reading frame 62)
- NABP1 (nucleic acid binding protein 1)
- CACNA1I (calcium voltage-gated channel subunit alpha1 I)
- ATP1A1 (ATPase Na+/K+ transporting subunit alpha 1)
- PTK2B (protein tyrosine kinase 2 beta)
- IFNAR1 (interferon alpha and beta receptor subunit 1)
- CPS1 (carbamoyl-phosphate synthase 1)
- ZNF783 (zinc finger protein 783)
- DNAH9 (dynein axonemal heavy chain 9)
- GTF2E2 (general transcription factor IIE subunit 2)
- PRPF18 (pre-mRNA processing factor 18)
- RPL31 (ribosomal protein L31)
- CPNE6 (copine 6)
- ZNHIT2 (zinc finger HIT-type containing 2)
- SNHG20 (small nucleolar RNA host gene 20)
- ABCC6 (ATP binding cassette subfamily C member 6)
- CCDC81 (coiled-coil domain containing 81)
- BLTP2 (bridge-like lipid transfer protein family member 2)

Gene list: CPC011 A549 6H-delta1-hydrocortisone 21-hemisuccinate-10.0
